FLT1.FLT4.KDR.KIT CPC013 MCF7 24H:BRD-K99616396-316-01-2:10
Homo sapiens, KEA3, L1000FWD kinase drug targets library

Content: genes that change under drugs that target the kinase (L1000)

Genes (413):
TBC1D8, CENPT, ACKR3, GSTP1, PLCB4, TLR4, INHBA, GPM6A, ANKRD36B, RGS5, MAFB, EHBP1, EBNA1BP2, PEX11A, ENPP4, LYPD3, DGKZ, SMARCA4, KRT14, PRAME, MT1F, CLDND1, ASCL1, PDE10A, SYBU,
MDK, RNASE4, H2BC12L, SELENOP, EAPP, GABBR1, SRSF6, THAP11, DDX17, DCUN1D4, TFF1, COCH, NTS, TMEM14A, TYRP1, GABBR2, ENO2, COQ9, LOXL2, ABR, HSPA1A, TIMP1, EDNRB, S100A9, CLEC2B,
TCF7L2, ENAH, PFKP, PLBD1, DNAJB1, EIF1AY, EPB41L2, ESR1, KDM5D, ECM1, NIBAN1, LAP3, RARRES1, RPS4Y1, ITGB5, ANXA4, COL15A1, IGHM, ABCB6, MUC1, DNAJB9, DKK1, RNMT, CDK2AP1, PEG10,
LSM14A, FABP4, SERPINB5, GALNT1, NELFCD, NRG1, SCD, CHMP2B, IFITM3, ACSL1, IGFBP5, MYH11, FOXN3, QPCT, CDK1, TRIM29, MT1E, NASP, KRT1, HSPA2, ANKS1A, SPRY2, CDC42EP3, SMC1A, PTPN3,
NNMT, AP2B1, ARPC4, PRR7, STC1, DENND5A, RARA, APOLD1, MSMB, SULF1, FASN, PLEKHF2, CRYAB, KLF5, FHL1, RNF43, ISG20, LEFTY1, PSENEN, TM7SF2, DCAF16, SPDEF, PACSIN3, CSRP2, MOAP1,
TCN1, STK26, KRT6B, EIF5A, TNFSF4, TFAP2A, IL7R, IFRD2, DNAJC1, RIPOR1, CCNB1, KIF20A, TRA2A, ARMCX2, S100A2, PLAAT3, GREB1, POLE2, TFPI2, GSTA1, ANGPTL2, ALDH5A1, MSRA, PTBP3, KIF14,
PSAP, NAT1, LIMCH1, UBE2A, LAMP2, ATAD2, AKR7A2, CYP51A1, P2RX5, SELENBP1, ZNF423, EFNA1, PTX3, TNS3, MAPKAPK2, RBMS1, ALCAM, KRT17, HMG20B, GRN, TCF3, ATXN1, AGAP1, MAP7, EPHX1,
PDXK, FOSL2, TXNDC9, CRTAC1, CHRDL1, GATA3, IFI44, XPNPEP1, KRT7, FMO5, WLS, TMBIM6, PTGDS, GATM, IL1R1, TM9SF4, CYTL1, PDCD4, XBP1, DDX3X, TAGLN, CST6, FERMT1, CDC20, WIPI1,
CCDC91, DPP4, UBE2C, CYB5A, GAL, AGT, RPS21, EDNRA, TPSB2, PODXL, SLC3A1, CPQ, SLC19A2, CD1D, TUBB6, NES, C1R, CEACAM6, SAT1, UCP2, EDN3, CALML5, AGA, ATP5PD, SAR1B,
CADM1, ADAMDEC1, CALB1, VAMP4, NRCAM, GLUL, TPP1, KRT5, PIEZO1, ETNK1, C7, SUV39H1, HK2, DDX3Y, TPM1, GCA, SRGN, PAWR, STAR, TMEM47, PDLIM3, CDA, TCL1A, SUSD6, SPRR1A,
KLRK1, TRAM1, GTSE1, TUSC3, G6PD, SOX10, ETS2, EIF4B, ASAP2, SLAMF1, CXCL11, TFF3, GNAS, RND3, SUB1, SCGB1A1, XPO7, HACD1, ID1, SPINT2, MT1M, TUBB2B, CBS, HLA-DQA1, PDGFRA,
CCL19, MARCKSL1, ABCC4, CYB5R1, HOPX, COL4A5, IDI1, GABARAP, MAP2K6, RPS5, ACTN4, PPP2R3C, NUPR1, UGT2B15, TOMM70, ELOVL2, ALG8, DLC1, CSRP1, SYNCRIP, EGFL6, MSN, H3-3B, CCNG2, TOP2A,
PLAU, FSTL1, CANT1, ASAH1, MAGED2, DDC, MTHFD2, G0S2, FOXO1, FGG, S100A8, BTG2, PAPSS2, CPE, F5, CCN1, AURKA, TFDP2, CD24, CXCL10, NACC2, RAB31, CRP, IFIT1, PHLDA1,
SEPTIN9, SPTBN1, ERI2, ZIC1, LY6D, SGMS1, H2BC12, TNFAIP2, LPCAT1, AKR7A3, MAN2A1, SMAD3, ELF1, LYZ, CCNE2, DEFB1, JAG1, MLF2, WDTC1, DDIT3, EAF2, ENC1, SFN, ALOX5, FGFR2,
MMP11, H2BC6, ROBO1, BTG3, CAMK2N1, CD164, SLC35A5, COL3A1, CLU, KCTD12, OLFM4, CLIC3, RORA, BCL11A, CAVIN1, KLF4, CDC42BPB, TRIM22, RAP1GAP, FKBP1A, NMU, FIS1, WFDC2, UBE2H, FBN2,
LDOC1, CD47, PXDN, WNT5A, RETREG1, PPARG, DAZAP2, COL9A3, IGFBP7, FGB, VPREB3, SLC4A4, AGR2, MELK, AMOTL2, VCAN, MLC1, DNAJC12, UBA1, FGFR3, LYPD1, ADD3, S100A7, ITM2A, TMED10,
TPSAB1, ALDH1A3, GABRE, PYGB, SERINC3, BEX4, UBR7, SLC16A1, MT1X, F11R, CRIM1, HBB, EREG
